TGFBR1_knockdown_102_GSE27869
Homo sapiens, Enrichr library Kinase Perturbations from GEO

Study: GSE27869
Set type: genes differentially expressed after knockdown, knockout, mutation or overexpression of the named gene
Resource: http://www.ncbi.nlm.nih.gov/geo/

Up-regulated or higher (300):
CXCL8, TGM2, POPDC3, PTPN9, EIF4G1, RPS12, PIGK, GYS1, GDAP2, UBE2N, PDE4C, FBXL6, RUFY2, AKAP19, EFHD2, SLC30A5, GALC, DNTTIP1, BFAR, ZDHHC8, FGF23, NDRG4, ORAI2, UBTF, STK38L,
SSU72, XRCC6, MED31, USP37, ST6GALNAC3, DALRD3, ERGIC2, RNF141, NLGN1, FN3KRP, HEBP1, CHST14, NDUFS1, GNB4, TIPRL, KIF1B, GCNT2, TRAPPC13, ATOH8, ATP6V0E1, FGF12, ANGPT2, ETS2, DYNLT1, NME2,
RO60, C7orf25, CNOT7, DNAJC5B, SYNCRIP, UQCC2, MAP6D1, ALDH1A2, RPS6KA3, PCK2, ZFAND1, HUS1, GLOD4, FLNC, TERF2IP, PRKRA, TPP2, MAP4K2, OR7G3, ZYG11B, EIF4G2, CCT3, HEBP2, TTC1, SRSF9,
EFNB1, CLN8, MYOM3, ATG4D, TMOD3, UQCRC1, LINC01278, STRN3, TBR1, AADAT, USP31, NXPE3, CTBS, INPP5E, DNAAF5, ZFYVE9, MFF, TM2D2, BCAN, ANXA2, EBF2, PRSS33, ABCG2, RPS3, MESD,
SYNC, SERBP1, MPZL1, SDHAF2, BTRC, FXN, SENP5, MORC4, TRAPPC11, ITGB1BP2, OGFRL1, DLAT, NPL, HUWE1, RNPS1, WDR83, LIG3, PSMA1, MCRIP1, ZBTB17, DHCR24, ATP2A1, GUSBP3, METTL14, SSPN,
AP3S2, MRPS26, YWHAQ, POLH, CEP43, GZMM, ATP2B4, MPP1, PRDX6, ZNF24, LMO2, CFAP298, PDF, ZNF32, IL33R, HCFC1R1, ERMARD, PSMC1, GJC1, SLU7, AKR1B1, CANX, POU4F1, RIC8A, NOL9,
TAPT1, WNT9A, PYURF, PSMD11, TPBG, CIB1, PIP4K2B, VPS13C, MEAK7, PCP4, NFE2L1, ARMC10, RPS13, CUL5, NHLRC2, PSMD10, CTSL, PCBD1, ERLIN2, TLNRD1, LYPLAL1, CRELD2, BAALC, KDM4B, NDRG1,
ZNF514, LRRC59, MITF, PSMB2, RBM27, MARK1, MRPL38, NLRP4, DDX23, CNPY4, EIF4B, RPS16, CREB3, SLC39A10, HINT3, OSTF1, TMEM50B, RNF7, BCL7A, SEPTIN2, NDUFAB1, SCO2, MTFR1L, SLC26A2, UBFD1,
SDHAF3, EZR, DNAJC7, BRAP, NEK6, KATNAL1, RTN3, ENKD1, DAG1, SLTM, DGCR2, ITGB1BP1, YME1L1, SSBP2, ARFGEF3, AP1M1, ACO2, CEP63, RABL6, INF2, ATF6, SP1, RAB37, TNRC6C, PSMC2,
HAX1, MRPS10, OXCT1, SLC25A42, NEMF, C1orf216, MRPL35, COASY, TMEM120A, NRAS, GPRC5B, AKR1A1, NSD1, PSMA4, MRPL51, KCTD11, VCP, TRIM45, SDHA, RAD1, FBXL4, SPCS3, POLDIP2, RPL39, CCDC68,
TSFM, CDC42EP4, POFUT1, GCDH, KDM2B, PSMA6, LARP4B, SERINC3, OTUB1, LINC00673, CHKB, EMC6, PARVG, TTYH2, SRRM2, TSPAN3, MRFAP1, MAFG, RAB11A, PPP4R2, AASS, EVI2B, UNC13B, PCCA, SPTSSA,
DDT, KRTAP4-12, USP48, SEPSECS, RPS27, ZBTB11, DOK3, HSPA8, EPB41, UPP1, PITHD1, PPM1A, TARBP1, PELO, ARFGEF2, ICAM3, ERCC8, MEIS1, ZC2HC1A, ALG14, FSTL4, DBT, ARL6IP1, KNL1, ZC3H15

Down-regulated or lower (300):
BTBD3, GDI2, SLC71A2, DNAJC1, TACC1, YWHAE, PKNOX2, EIF3D, VPS37C, DDX43, ATP5MF, HLA-DRB1, NFIL3, LYSMD4, GPN3, BTG2, MYEF2, USP47, VAC14, HMG20A, MUM1, DDX27, RPAP3, VASP, C8orf76,
TRIM32, FNTA, LUC7L2, GNAZ, ACAT1, MRPL21, ARMC7, PLEKHO1, ARID2, ZSCAN26, GCNT1, ZP2, SPCS2, ZMYM6, QRSL1, NFIA, TGFBR1, FAM32A, ACSS1, MR1, CPSF4, ANAPC5, KMT5C, SEC62, MRPS23,
BKGD, NMNAT1, SNRPC, UCKL1, TIPARP, MORC2, MBD1, CSRNP2, FRZB, PDS5A, WDR77, PUM2, LRRC14, EIF2AK1, FBXO41, HYLS1, TICAM1, RAB11B, CCNY, GTF2B, EIF2S1, TSC22D4, SNORC, SDC4, ARAP1,
SLC30A7, INTS7, GGNBP2, RAB3GAP2, RAP2C, CCND2, SAMM50, MARCHF6, PSME4, ANKRD42, MAD2L1BP, AKAP8, PUS3, POLR1D, TLK1, ZNF747, EMC4, NODAL, UGT2B7, TMEM70, TSG101, LPCAT1, GLT8D1, APBA1, PREP,
ALG5, UQCRB, SLC25A24, BCAS2, MCTS1, NCOA3, WDR83OS, DRC9, CAB39, FAM187A, TUBD1, FAM199X, MTF1, VKORC1L1, PACC1, KIN, SPMAP2, COPZ1, SUMO3, NBAS, STXBP1, TENT4B, DCUN1D5, PTRH2, PSMA8,
LRTOMT, STMN1, IRAK4, KLHL42, EPN2, L2HGDH, P4HA2, HMGN4, CCDC25, UBE3C, DNAJC3, PROSER1, WASHC5, PROCR, KIAA1549, SNTB2, DELE1, METTL4, SS18, FAT4, MECP2, ELOVL5, POLR3C, GNG5, NCBP2AS2,
NCOR1, RAPGEF1, RPUSD4, WNT10A, GTF2A2, ABL2, PEX11A, CUEDC1, MAPKAP1, UBE2H, PEX5, RFX5, MKKS, PHF20, MEST, ZNF414, ZNF544, SIAH1, PRDX2, ZNF606, RYBP, HILPDA, ALKBH3, PDHA1, SLC12A7,
EEF1A2, ZFP36, CNFN, FAM20B, ITM2B, SLC16A5, UBAP2L, SLC3A2, SLC35A1, TSC22D1, OPA3, NUP54, NR2C2, MRPL1, CCN1, KLHL9, MACF1, TANK, ARIH1, TCEAL8, RNF6, DMAC2, HYI, METTL13, CDKN1A,
EXO5, FBXL7, GAN, TRIM6, RYK, DNAJB12, ABI2, ABI1, HRH1, FBXO30, RAN, VPS8, TBPL1, HIPK3, ATP13A2, RRP7A, ADK, NDUFB3, TM9SF1, RPL38, CHKA, LYSMD1, STX2, NOL6, CEP164,
ACP3, DPY19L2P2, RPP14, SPATA2, DCTD, UBE2D1, CBFB, AVEN, TSPO, BABAM2, RBM22, SINHCAF, DHRS7B, ARL8B, FAM219B, NUP42, HNRNPA3, CEP15, UBE2K, LOC158402, SCRN3, PGAP6, ALPK3, AMDHD2, KLHL3,
UBE2I, NSMF, DEGS1, SLC12A2-DT, TMEM156, NUP62, AMOT, KRT15, GOLPH3L, MRPS7, TOPORS, ZCCHC24, ARPC1B, GHRL, KCNS3, CBFA2T2, SLC25A12, PTPRK, TTC17, ST8SIA4, RUFY1, TRAF3IP2, AGAP2, UBE2W, SLC35F2,
CGN, TXNDC11, IMMT, ELF3, GDF15, ZDHHC17, GSTM4, DFFB, PER2, ITPR1, PGAP1, ESYT2, ARHGAP19, XRCC3, JHY, LETMD1, TUT7, MLH1, FASTKD1, ACYP2, HSD17B8, PEX2, TIMM21, GSR, YTHDF3
